Organism: Homo sapiens
Source: Harmonizome dataset Tahoe Therapeutics Tahoe 100M Perturbation Atlas
Set type: drug perturbation
Association: gene-drug perturbation associations by differential expression of gene following drug perturbation
Measurement: gene expression by RNA-seq

Increased expression (100):
EGFR SEMA3C RNF213 PDE4D MYOF LMO7 NR3C1 PM20D1 GRAMD1B DSPP HSP90AA1 INTS6 GPRC5A GCLC FNDC3B ANXA2 LIMCH1 ARIH1 CEMIP HOMER1 RAD51B EXT1 NTN4 S100P HERC4
HSPA8 ZSWIM6 PDLIM5 DOCK5 CP AHR SIK3 SVIL IRS2 GOLGB1 MYO1E HNRNPA2B1 DSCAM AGAP1 EIF2AK2 RPS2 UGDH CRIM1 MAP7 CTBP2 HIVEP2 LRP1B NFKBIA WWOX CUX1
MX1 PLOD2 ALCAM LPP CATSPERB KYNU LRBA THSD4 APLP2 GULP1 CCSER1 IMMP2L B2M RIMS2 RPL7 CPE ATF6 FAM107B SLK SLTM AKAP9 TANC2 LGALS12 SLC12A2 STAT1
CANX EIF4G1 DST PTPRK SMOC1 TMED2 IGF1R FAT1 PRDX1 MBNL2 SEPTIN9 CABLES1 CAV2 NAALADL2 PARP14 SAMD12 AFF1 IFI6 CYP24A1 ATOSA NEDD4L HSP90B1 TRAPPC9 CES1 FOS

Decreased expression (100):
TMSB10, UBC, LAMC2, NDRG1, MT2A, NAMPT, ERO1A, SEC61G, PRRC2C, FTL, PHLDA1, PKM, PTGS2, TPT1, SEMA4B, GAPDH, EGR1, LAMB3, LAMA4, HSPA5, TXNRD1, LOC112694756, MYL12A, MCL1, GSK3B,
RPS27A, MT1X, RBPJ, TMEM165, PTMA, ACTG1, S100A10, RPL35A, OSMR, UBE2D3, KDM3A, RPS24, ASPH, MKI67, PTPN12, CXCL8, WDR45B, ITGB1, BLZF1, H1-0, TOP1, MCTP1, EIF1, DDX17, RNMT,
RAB7A, RTN4, NGLY1, ANKRD12, COXFA4L3, BRWD3, ZFC3H1, PPFIA1, STC1, RBM25, NPC1, BRWD1, TES, ZNF292, RAP1B, CDCP1, PGK1, ADAM17, KMT2E, KANSL1, RASA2, OGA, CSNK1A1, SPAG9, MARK3,
ZMYND8, IER3, ARPC2, ARL5B, SCD, ZC3H11A, CAMTA1, ARFGEF2, CALM1, CCNL1, BTG1, SENP5, RUNX1, RPS3, SEPTIN2, ARRDC3, CCNI, EEF2, CST3, LANCL2, MKNK2, HNRNPU, SEPTIN10, MATR3, CSNK1E

Set: Alpelisib_NCI-H1573
Alpelisib perturbation in NCI-H1573 cell line (Tahoe Therapeutics)
